LJP006 HEPG2 24H-WZ-4-145-3.33
Homo sapiens, Enrichr library LINCS L1000 Chem Pert

Set type: genes differentially expressed after treatment with a drug or compound
Resource: https://clue.io/

Up-regulated or higher (59):
- PDCD4 (programmed cell death 4)
- TM4SF1 (transmembrane 4 L six family member 1)
- S100A8 (S100 calcium binding protein A8)
- CAMK2N1 (calcium/calmodulin dependent protein kinase II inhibitor 1)
- SLCO4A1 (solute carrier organic anion transporter family member 4A1)
- ISG20 (interferon stimulated exonuclease gene 20)
- GM2A (ganglioside GM2 activator)
- TBX3 (T-box transcription factor 3)
- SGK1 (serum/glucocorticoid regulated kinase 1)
- ALDOC (aldolase, fructose-bisphosphate C)
- SLC16A6 (solute carrier family 16 member 6)
- LIMCH1 (LIM and calponin homology domains 1)
- SLC2A3 (solute carrier family 2 member 3)
- IDS (iduronate 2-sulfatase)
- SPTSSA (serine palmitoyltransferase small subunit A)
- MNAT1 (MNAT1 component of CDK activating kinase)
- PRNP (prion protein (Kanno blood group))
- SAT1 (spermidine/spermine N1-acetyltransferase 1)
- FOLH1 (folate hydrolase 1)
- ANO10 (anoctamin 10)
- DUSP6 (dual specificity phosphatase 6)
- ID2 (inhibitor of DNA binding 2)
- ASAH1 (N-acylsphingosine amidohydrolase 1)
- PLCB1 (phospholipase C beta 1)
- TNFSF10 (TNF superfamily member 10)
- ADGRG6 (adhesion G protein-coupled receptor G6)
- MTUS1 (microtubule associated scaffold protein 1)
- HSPB8 (heat shock protein family B (small) member 8)
- F2RL1 (F2R like trypsin receptor 1)
- CTSH (cathepsin H)
- CD55 (CD55 molecule (Cromer blood group))
- TP53 (tumor protein p53)
- PERP (p53 apoptosis effector related to PMP22)
- RETREG1 (reticulophagy regulator 1)
- MTSS1 (MTSS I-BAR domain containing 1)
- ITGA6 (integrin subunit alpha 6)
- SLC31A2 (solute carrier family 31 member 2)
- BHLHE41 (basic helix-loop-helix family member e41)
- SULT1A1 (sulfotransferase family 1A member 1)
- CYP4B1 (cytochrome P450 family 4 subfamily B member 1)
- GSN (gelsolin)
- VDAC1 (voltage dependent anion channel 1)
- CXADR (CXADR cell adhesion molecule)
- VAMP8 (vesicle associated membrane protein 8)
- S100P (S100 calcium binding protein P)
- CHST1 (carbohydrate sulfotransferase 1)
- RARRES1 (retinoic acid receptor responder 1)
- PLAT (plasminogen activator, tissue type)
- PSD3 (pleckstrin and Sec7 domain containing 3)
- SQSTM1 (sequestosome 1)
- CSGALNACT1 (chondroitin sulfate N-acetylgalactosaminyltransferase 1)
- SERPINA1 (serpin family A member 1)
- CD9 (CD9 molecule)
- DST (dystonin)
- ELL2 (elongation factor for RNA polymerase II 2)
- TCIM (transcriptional and immune response regulator)
- IL6ST (interleukin 6 cytokine family signal transducer)
- CTSL (cathepsin L)
- EIF2S3 (eukaryotic translation initiation factor 2 subunit gamma)

Down-regulated or lower (88):
TRIM2, DBF4, CHEK2, SKP2, FGFR2, RRM2, CENPA, H2AX, LBR, TMSB15A, H2AZ2, HP, AEBP1, SMC4, CCNB2, RACGAP1, BUB1, TOP2A, MAD2L1, CXCL3, ZWINT, RFC3, BRCA1, SERPINB2, CENPF,
NUCKS1, H2AZ1, BIRC5, FSTL1, PTTG1, FABP7, CDC25B, AURKB, DPT, KIF20A, CD81, GINS2, GAL, TACC3, POSTN, CEP55, SERPINE2, TPX2, CDC20, AURKA, PCLAF, UBE2C, CDC25A, MYBL1, CDKN3,
RFC2, TOP1, NUSAP1, RAD51C, GATM, COL3A1, FOXM1, CCNA2, DLGAP5, ASPM, RFC4, C7, LMNB1, PTGER4, IGFBP5, DPYSL3, HMGB2, UBE2S, LIG1, TRMT5, HMMR, PRC1, CCNF, MYBL2, MELK,
KIF4A, PTMA, YKT6, TRIP13, CENPU, CP, CDK1, GINS1, KIF18B, LRRC15, COL1A2, SRSF7, NEK2
